Organism: Homo sapiens
Source: Harmonizome dataset PerturbAtlas Signatures of Differentially Expressed Genes for Gene Perturbations
Set type: gene perturbation
Association: gene-gene perturbation associations by differential expression of gene A following perturbation of gene B
Measurement: gene expression by RNA-seq

Increased expression (100):
SPARC, FBLN5, MYLIP, PDZD2, PRNP, IL13RA1, ATP8A1, KRT7, SULF2, MMP2, LDLRAD4, STAG1, SDC2, MYL9, THSD4, FN1, COL5A1, TNFRSF10D, CRIM1, TRIQK, RECK, CXADR, COL4A1, LOX, LTBP2,
GAS6, SPATA18, BGN, TAGLN, COL1A2, COL4A2, SPOCK1, PDE1C, MAMDC2, CX3CL1, ADAM9, ADGRF5, TPM1, SGPL1, MYL12B, DCBLD2, SNCAIP, CDH13, DKK3, PCDHGA4, CLN8, SEPTIN4, DIPK2B, TGFBR2, IGFBP7,
SLC2A10, FAM107A, SGCE, GALNT7, ATP13A2, FADS3, PTPRM, ANGPTL4, TACC1, CDC50A, VWCE, GPC5, ADAM23, TBC1D8B, NPTN, SPSB1, NOTCH4, MCTP1, ZMAT3, GLT8D2, LAMC2, FSTL1, OLFML3, DPY19L3, OSBPL10,
GNB4, CYBRD1, PLSCR4, PTPRB, PTPRF, TSPAN2, CSMD1, ZC3H7B, RELN, CELF2, ITGA11, MAGED1, EFHD2, SERPINE2, MIGA1, SESN2, LPIN2, CALD1, RPS6KC1, TXNRD2, CPEB2, THSD7A, PLAGL1, PCMTD1, MAN2A1

Decreased expression (100):
- CEP55 (centrosomal protein 55)
- BUB1B (BUB1 mitotic checkpoint serine/threonine kinase B)
- UBE2C (ubiquitin conjugating enzyme E2 C)
- UBE2T (ubiquitin conjugating enzyme E2 T)
- ARHGAP11A (Rho GTPase activating protein 11A)
- FANCD2 (FA complementation group D2)
- CHTF18 (chromosome transmission fidelity factor 18)
- CDC45 (cell division cycle 45)
- CCNB2 (cyclin B2)
- ASPM (assembly factor for spindle microtubules)
- EXO1 (exonuclease 1)
- KIF20A (kinesin family member 20A)
- KIF20B (kinesin family member 20B)
- CIT (citron rho-interacting serine/threonine kinase)
- KIF2C (kinesin family member 2C)
- BRCA1 (BRCA1 DNA repair associated)
- KIF23 (kinesin family member 23)
- KIF22 (kinesin family member 22)
- CCDC34 (coiled-coil domain containing 34)
- PLK4 (polo like kinase 4)
- DBF4 (DBF4-CDC7 kinase regulatory subunit)
- SGO2 (shugoshin 2)
- SHCBP1 (SHC binding and spindle associated 1)
- OXCT1 (3-oxoacid CoA-transferase 1)
- ASF1B (anti-silencing function 1B histone chaperone)
- DEPDC1B (DEP domain containing 1B)
- GINS2 (GINS complex subunit 2)
- GINS1 (GINS complex subunit 1)
- TRIP13 (thyroid hormone receptor interactor 13)
- IQGAP3 (IQ motif containing GTPase activating protein 3)
- SPC25 (SPC25 component of NDC80 kinetochore complex)
- SPC24 (SPC24 component of NDC80 kinetochore complex)
- HJURP (Holliday junction recognition protein)
- TTK (TTK protein kinase)
- NDC80 (NDC80 kinetochore complex component)
- DHFR (dihydrofolate reductase)
- CDKN2C (cyclin dependent kinase inhibitor 2C)
- CENPA (centromere protein A)
- DEPDC1 (DEP domain containing 1)
- RACGAP1 (Rac GTPase activating protein 1)
- MCM10 (minichromosome maintenance 10 replication initiation factor)
- CETN2 (centrin 2)
- UCP2 (uncoupling protein 2)
- ESPL1 (extra spindle pole bodies like 1, separase)
- PTTG1 (PTTG1 regulator of sister chromatid separation, securin)
- E2F1 (E2F transcription factor 1)
- MTHFD1 (methylenetetrahydrofolate dehydrogenase, cyclohydrolase and formyltetrahydrofolate synthetase 1)
- TMEM97 (transmembrane protein 97)
- ACP5 (acid phosphatase 5, tartrate resistant)
- SAPCD2 (suppressor APC domain containing 2)
- DLGAP5 (DLG associated protein 5)
- BUB1 (BUB1 mitotic checkpoint serine/threonine kinase)
- CCDC25 (coiled-coil domain containing 25)
- CDKN3 (cyclin dependent kinase inhibitor 3)
- ATAD2 (ATPase family AAA domain containing 2)
- TROAP (trophinin associated protein)
- PBK (PDZ binding kinase)
- UHRF1 (ubiquitin like with PHD and ring finger domains 1)
- KNL1 (kinetochore scaffold 1)
- GTSE1 (G2 and S-phase expressed 1)
- NCAPG2 (non-SMC condensin II complex subunit G2)
- MAD2L1 (mitotic arrest deficient 2 like 1)
- CDCA8 (cell division cycle associated 8)
- CDCA5 (cell division cycle associated 5)
- CIP2A (cellular inhibitor of PP2A)
- PIMREG (PICALM interacting mitotic regulator)
- SKA1 (spindle and kinetochore associated complex subunit 1)
- SKA3 (spindle and kinetochore associated complex subunit 3)
- MMAB (metabolism of cobalamin associated B)
- RYK (receptor like tyrosine kinase)
- KIFC1 (kinesin family member C1)
- FAM111B (FAM111 trypsin like peptidase B)
- CDCA2 (cell division cycle associated 2)
- CDCA3 (cell division cycle associated 3)
- NEK2 (NIMA related kinase 2)
- AURKA (aurora kinase A)
- CKAP2L (cytoskeleton associated protein 2L)
- TCF19 (transcription factor 19)
- HMMR (hyaluronan mediated motility receptor)
- KIF15 (kinesin family member 15)
- KIF11 (kinesin family member 11)
- CENPM (centromere protein M)
- CENPI (centromere protein I)
- CENPE (centromere protein E)
- CENPU (centromere protein U)
- MELK (maternal embryonic leucine zipper kinase)
- KIF18B (kinesin family member 18B)
- KIF18A (kinesin family member 18A)
- CDC25C (cell division cycle 25C)
- AURKB (aurora kinase B)
- KRT17 (keratin 17)
- KIF4A (kinesin family member 4A)
- ZWINT (ZW10 interacting kinetochore protein)
- INCENP (inner centromere protein)
- NUF2 (NUF2 component of NDC80 kinetochore complex)
- NCAPH (non-SMC condensin I complex subunit H)
- NCAPG (non-SMC condensin I complex subunit G)
- TK1 (thymidine kinase 1)
- CCNF (cyclin F)
- SPAG5 (sperm associated antigen 5)

Gene list: Perturb_9128_KD_KDM2B_SRP359233
KD perturbation targeting KDM2B in human umbilical vein endothelial cells cell line (Study accession: SRP359233) (PerturbAtlas)
